ceforanide-5351
Homo sapiens, Enrichr library Old CMAP

Set type: genes differentially expressed after treatment with a drug or compound
Resource: http://www.broadinstitute.org/cmap/

Up-regulated or higher (100):
- SEPTIN10
- ACVR1B (activin A receptor type 1B)
- ADTRP (androgen dependent TFPI regulating protein)
- AHI1 (Abelson helper integration site 1)
- AP2A2 (adaptor related protein complex 2 subunit alpha 2)
- ARL4C (ARF like GTPase 4C)
- ARNT (aryl hydrocarbon receptor nuclear translocator)
- BTBD7 (BTB domain containing 7)
- BTN3A1 (butyrophilin subfamily 3 member A1)
- CA12 (carbonic anhydrase 12)
- CCRL2 (C-C motif chemokine receptor like 2)
- CD52 (CD52 molecule)
- CEACAM6 (CEA cell adhesion molecule 6)
- CEP152 (centrosomal protein 152)
- CFLAR (CASP8 and FADD like apoptosis regulator)
- CHKB (choline kinase beta)
- CLMN (calmin)
- COBLL1 (cordon-bleu WH2 repeat protein like 1)
- CPTP (ceramide-1-phosphate transfer protein)
- CRYL1 (crystallin lambda 1)
- CTNS (cystinosin, lysosomal cystine transporter)
- CYP1A1 (cytochrome P450 family 1 subfamily A member 1)
- CYP1B1 (cytochrome P450 family 1 subfamily B member 1)
- DDX17 (DEAD-box helicase 17)
- DSTYK (dual serine/threonine and tyrosine protein kinase)
- DTNA (dystrobrevin alpha)
- ELF2 (E74 like ETS transcription factor 2)
- EML2 (EMAP like 2)
- EPB41L5 (erythrocyte membrane protein band 4.1 like 5)
- ESR1 (estrogen receptor 1)
- EWSR1 (EWS RNA binding protein 1)
- GIT2 (GIT ArfGAP 2)
- HOXA4 (homeobox A4)
- IFI27 (interferon alpha inducible protein 27)
- IFI6 (interferon alpha inducible protein 6)
- IFIT1 (interferon induced protein with tetratricopeptide repeats 1)
- IFITM1 (interferon induced transmembrane protein 1)
- IKZF5 (IKAROS family zinc finger 5)
- IL1RAPL2 (interleukin 1 receptor accessory protein like 2)
- IPO5 (importin 5)
- IRF9 (interferon regulatory factor 9)
- ISG15 (ISG15 ubiquitin like modifier)
- ITSN1 (intersectin 1)
- KCNG1 (potassium voltage-gated channel modifier subfamily G member 1)
- KLHL22 (kelch like family member 22)
- KSR1 (kinase suppressor of ras 1)
- LINC00339 (long independently transcribed non-coding RNA 339)
- LRP12 (LDL receptor related protein 12)
- LRRC37A3 (leucine rich repeat containing 37 member A3)
- LRRC61 (leucine rich repeat containing 61)
- LZTS3 (leucine zipper tumor suppressor family member 3)
- MAX (MYC associated transcriptional regulator X)
- MBTD1 (mbt domain containing 1)
- MST1 (macrophage stimulating 1)
- MTERF4 (mitochondrial transcription termination factor 4)
- NAIP (NLR family apoptosis inhibitory protein)
- NF2 (NF2, moesin-ezrin-radixin like (MERLIN) tumor suppressor)
- NKIRAS2 (NFKB inhibitor interacting Ras like 2)
- NUP42 (nucleoporin 42)
- OSMR (oncostatin M receptor)
- PDE4DIP (phosphodiesterase 4D interacting protein)
- PDPR (pyruvate dehydrogenase phosphatase regulatory subunit)
- PHC1 (polyhomeotic homolog 1)
- PIP5K1A (phosphatidylinositol-4-phosphate 5-kinase type 1 alpha)
- PLCD1 (phospholipase C delta 1)
- PMCH (pro-melanin concentrating hormone)
- POLR3D (RNA polymerase III subunit D)
- PPM1F (protein phosphatase, Mg2+/Mn2+ dependent 1F)
- PRLR (prolactin receptor)
- PRMT2 (protein arginine methyltransferase 2)
- QKI (QKI, KH domain containing RNA binding)
- RASSF8 (Ras association domain family member 8)
- RBBP9 (RB binding protein 9, serine hydrolase)
- RBM19 (RNA binding motif protein 19)
- RCN3 (reticulocalbin 3)
- RETREG1 (reticulophagy regulator 1)
- RGS10 (regulator of G protein signaling 10)
- RHPN1-AS1 (RHPN1 antisense RNA 1)
- S100A4 (S100 calcium binding protein A4)
- SAP30L-AS1 (SAP30L and GALNT10 antisense RNA 1)
- SCAND2P (SCAN domain containing 2 pseudogene)
- SCAPER (S-phase cyclin A associated protein in the ER)
- SLC35D1 (solute carrier family 35 member D1)
- SLC38A12 (solute carrier family 38 member 12)
- SMYD5 (SMYD family member 5)
- SOX4 (SRY-box transcription factor 4)
- SP110 (SP110 nuclear body protein)
- SPSB1 (splA/ryanodine receptor domain and SOCS box containing 1)
- SPTLC1 (serine palmitoyltransferase long chain base subunit 1)
- TDRD1 (tudor domain containing 1)
- TMEM80 (transmembrane protein 80)
- TNFRSF21 (TNF receptor superfamily member 21)
- TPMT (thiopurine S-methyltransferase)
- TRPV6 (transient receptor potential cation channel subfamily V member 6)
- UTP18 (UTP18 small subunit processome component)
- WFDC2 (WAP four-disulfide core domain 2)
- ZNF16 (zinc finger protein 16)
- ZNF862 (zinc finger protein 862)
- ZSCAN31 (zinc finger and SCAN domain containing 31)
- ZW10 (zw10 kinetochore protein)

Down-regulated or lower (100):
- ABCC5 (ATP binding cassette subfamily C member 5)
- ABHD14A (abhydrolase domain containing 14A)
- ABLIM3 (actin binding LIM protein family member 3)
- ALG12 (ALG12 alpha-1,6-mannosyltransferase)
- ANXA2P3 (annexin A2 pseudogene 3)
- AP3M2 (adaptor related protein complex 3 subunit mu 2)
- ARHGAP10 (Rho GTPase activating protein 10)
- ARID3B (AT-rich interaction domain 3B)
- ATAD5 (ATPase family AAA domain containing 5)
- ATP8B1 (ATPase phospholipid transporting 8B1)
- BAK1 (BCL2 antagonist/killer 1)
- CGREF1 (cell growth regulator with EF-hand domain 1)
- CHML (CHM like Rab escort protein)
- CHRM3 (cholinergic receptor muscarinic 3)
- CIC (capicua transcriptional repressor)
- CRELD1 (CRELD disulfide isomerase 1)
- CXADR (CXADR cell adhesion molecule)
- DGKD (diacylglycerol kinase delta)
- DHRS7B (dehydrogenase/reductase 7B)
- DSE (dermatan sulfate epimerase)
- ECHDC3 (enoyl-CoA hydratase domain containing 3)
- EFNA3 (ephrin A3)
- ENTPD5 (ectonucleoside triphosphate diphosphohydrolase 5)
- ERO1A (endoplasmic reticulum oxidoreductase 1 alpha)
- FAAH (fatty acid amide hydrolase)
- FHIP2B (FHF complex subunit HOOK interacting protein 2B)
- FURIN (furin, paired basic amino acid cleaving enzyme)
- GAB2 (GRB2 associated binding protein 2)
- GUCY1B2 (guanylate cyclase 1 soluble subunit beta 2 (pseudogene))
- H3C8 (H3 clustered histone 8)
- HOXC10 (homeobox C10)
- IGSF1 (immunoglobulin superfamily member 1)
- INF2 (inverted formin 2)
- IRAK4 (interleukin 1 receptor associated kinase 4)
- KLC2 (kinesin light chain 2)
- KRABD4 (KRAB domain containing 4)
- KYAT1 (kynurenine aminotransferase 1)
- LGALSL (galectin like)
- LIAS (lipoic acid synthetase)
- LOC100288941
- LOC390998
- LRRC8E (leucine rich repeat containing 8 VRAC subunit E)
- MAP3K6 (mitogen-activated protein kinase kinase kinase 6)
- MAPK12 (mitogen-activated protein kinase 12)
- MECR (mitochondrial trans-2-enoyl-CoA reductase)
- MED15 (mediator complex subunit 15)
- MEFV (MEFV innate immunity regulator, pyrin)
- MKS1 (MKS transition zone complex subunit 1)
- MMD (monocyte to macrophage differentiation associated)
- MRM1 (mitochondrial rRNA methyltransferase 1)
- MTHFSD (methenyltetrahydrofolate synthetase domain containing)
- MUM1
- MVP (major vault protein)
- NAB2 (NGFI-A binding protein 2)
- NDE1 (nudE neurodevelopment protein 1)
- NECTIN2 (nectin cell adhesion molecule 2)
- NOCT (nocturnin)
- NSMF (NMDA receptor synaptonuclear signaling and neuronal migration factor)
- OGFRL1 (opioid growth factor receptor like 1)
- PACS1 (phosphofurin acidic cluster sorting protein 1)
- PGBD5 (piggyBac transposable element derived 5)
- PGPEP1 (pyroglutamyl-peptidase I)
- PLD3 (phospholipase D family member 3)
- PROCR (protein C receptor)
- PRODH (proline dehydrogenase 1)
- RABL6 (RAB, member RAS oncogene family like 6)
- RFNG (RFNG O-fucosylpeptide 3-beta-N-acetylglucosaminyltransferase)
- RIBC2 (RIB43A domain with coiled-coils 2)
- RPAP1 (RNA polymerase II associated protein 1)
- SIRAL2 (SIR2 antiphage like 2)
- SLC27A6 (solute carrier family 27 member 6)
- SLC66A2 (solute carrier family 66 member 2)
- SMCO4 (single-pass membrane protein with coiled-coil domains 4)
- SMTN (smoothelin)
- SPINK4 (serine peptidase inhibitor Kazal type 4)
- STAG3 (STAG3 cohesin complex component)
- TAOK1 (TAO kinase 1)
- TEP1 (telomerase associated protein 1)
- TEX264 (testis expressed 264, ER-phagy receptor)
- TNRC6B (trinucleotide repeat containing adaptor 6B)
- TPRA1 (transmembrane protein adipocyte associated 1)
- TRAIP (TRAF interacting protein)
- TRAPPC14 (trafficking protein particle complex subunit 14)
- TRIM25 (tripartite motif containing 25)
- TRIM66 (tripartite motif containing 66)
- TSPAN14 (tetraspanin 14)
- UBQLN4 (ubiquilin 4)
- USP27X (ubiquitin specific peptidase 27 X-linked)
- USP5 (ubiquitin specific peptidase 5)
- VWA1 (von Willebrand factor A domain containing 1)
- WDR18 (WD repeat domain 18)
- WDR25 (WD repeat domain 25)
- ZFAND3 (zinc finger AN1-type containing 3)
- ZNF124 (zinc finger protein 124)
- ZNF219 (zinc finger protein 219)
- ZNF227 (zinc finger protein 227)
- ZNF611 (zinc finger protein 611)
- ZNF701 (zinc finger protein 701)
- ZNF74 (zinc finger protein 74)
- ZNF767P (zinc finger family member 767, pseudogene)
